Organism: Homo sapiens
Source: Harmonizome dataset LINCS L1000 CMAP Chemical Perturbation Consensus Signatures
Set type: small molecule perturbation
Association: gene-small molecule associations by differential expression of gene following small molecule perturbation
Measurement: gene expression by L1000 assay

Decreased expression (1):
PUF60

Set: idazoxan
An imidazoline that has formula C11H12N2O2. (Chemical Entities of Biological Interest Ontology, CHEBI_5862)
